Organism: Homo sapiens
Source: Enrichr library LINCS L1000 Chem Pert
Set type: genes differentially expressed after treatment with a drug or compound
Resource: https://clue.io/

Up-regulated or higher (180):
ABCC6, ABI2, ABI3BP, ABR, ACKR4, ACLY, ADCK2, ADD3, AGRN, AHCYL2, AKR1C2, AKR1C3, ALAD, ALDH7A1, AMDHD2, ANGEL2, ANGPTL2, ANKRA2, AP1S1, AP1S2, AP2B1, APOE, APRT, AQP4, ARHGAP11A,
ARHGAP28, ARHGEF12, ARHGEF18, ARL4C, ARSD, ASIP, ATG13, ATP6V0A1, ATP6V0A2, AURKB, BABAM2, BCKDHB, BCL7C, BEST2, BHMT2, BMP15, C10orf95, CA12, CA5BP1, CACNA1D, CALD1, CAPN9, CCDC144A, CCKBR, CCL8,
CCNA1, CCND1, CCND2, CCP110, CD3E, CD8B, CDC14B, CDKN2A, CDO1, CHRDL1, CIAPIN1, CIB2, CLCA2, CLCN7, CLEC1B, CMAS, CNOT3, CNOT8, COCH, COL1A1, COL4A3, COPS7B, COPS8, CORO1A, CREG1,
CSF2RA, CUL4B, CYP2R1, DDAH1, DDX52, DHRS12, DHX38, DKC1, DNAH3, DNMT1, DR1, DRD1, DTX2, EDA, ERG28, FBXL12, FBXO24, FBXO42, FERMT2, FSHB, FUT1, FZD9, GABRA6, GADD45A, GNAI3,
GNAT1, GRK6, GTF2E2, GULP1, HEG1, HIC2, HOXB9, HTR5A, IFI44L, IGHM, IKBKB, IKBKE, IL16, IL22RA1, IL27RA, IMP4, ISOC1, JMJD7, KIF18B, KIR3DL1, LAMA3, LAP3, LEPR, MAP2K5, MEIS3P1,
MSX1, MTERF3, MTMR7, MVP, NAXD, NBR1, NCR3, NOL3, NOTCH1, NOTCH2, NPEPL1, NPHS1, NPTN, NPTX1, NR0B1, NR0B2, NR3C1, NR4A3, NUDCD3, OGFRL1, PAGR1, PATJ, PGM1, PLEKHH3, PLPBP,
PLS1, POGLUT2, PPP2R3B, PPP2R5D, PROS1, PTK2B, PTPRF, PXMP2, RADX, RASGRF1, REEP4, RELB, RETREG2, REX1BD, RPA1, RREB1, SFRP1, TAF1A, TAF7L, TGFB2, THAP12, TMEM97, TSR3, UBE2C, WASHC3,
XK, ZNF355P, ZNF492, ZNF512B, ZNF586

Down-regulated or lower (122):
ABCG1, ACTR2, ADM, ADSL, ALMS1, ALX3, AMACR, AP1M2, ARHGAP25, ARHGAP44, ASGR1, ATAD3A, ATP6V0C, ATXN7L1, B3GALT1, BAMBI, BBIP1, BHLHE40, BIN1, BMP4, BPHL, BTBD8, C1orf56, CALY, CAMK2B,
CAMSAP2, CASP10, CASP3, CDHR1, CDKN1C, CHD3, CHMP1B, CISD1, CLDN7, CRB1, CROCC, CYBB, CYFIP2, CYP1A1, CYP2A7P1, DAXX, DCAF6, DCAF7, DDX3X, DKK3, DMAC2L, DMP1, DNAH17, DNAJC4, DNM2,
DOCK6, DPY19L2P2, DTX3, EED, ELAVL1, ENO3, EPHA2, ERLIN1, ESD, EXOSC4, FDFT1, FHL2, FOXG1, GAPDH, GNPDA1, GOSR2, GSPT2, HCG4B, HEG1, HFE, HILPDA, HLA-DMA, HRH3, HROB, HS3ST3A1,
IFNA2, JMJD6, JPT2, KDELR2, KNG1, KNOP1, KRT8P12, L1CAM, L1TD1, LINC01565, LPGAT1, LRRC14, LYRM1, MAPKAPK2, MBD3, METRN, MYCBP, NOC2L, NOSIP, NRAS, NTRK2, NUP133, NUS1P3, OARD1, PC,
PCM1, PIGV, PNMA2, PRDX6, PRR15L, PTPRK, RECK, RFX5, RPAP1, RPN1, RUVBL1, S100A13, SASH3, SH3BP5, SLF2, SYDE1, TANK, TMCO1, TMEM109, TNPO2, TRIO, TRMT5

Gene list: CPC001 PC3 6H-vorinostat-10.0
